LB-100_MIA PaCa-2
Homo sapiens, Harmonizome dataset Tahoe Therapeutics Tahoe 100M Perturbation Atlas

LB-100 perturbation in MIA PaCa-2 cell line (Tahoe Therapeutics)

Set type: drug perturbation
Association: gene-drug perturbation associations by differential expression of gene following drug perturbation
Measurement: gene expression by RNA-seq

Increased expression (100):
DST, NFAT5, TP63, PSD3, HLA-B, ZDHHC14, CD44, IMMP2L, RPS12, RASSF8, STAT1, TSC22D1, SP100, ARHGAP5, MACF1, RPL37A, RPL26, HDAC9, BCAR3, PDE10A, TNS3, CADM2, TPT1, PARP14, RPS27A,
CAPRIN2, RPS3, EHBP1, INTS6, SEMA3A, CSMD3, IFI6, GBE1, RIGI, RPS8, EIF2AK2, IL1RAPL1, RPL31, WWTR1, EFNA5, AEBP2, PRELID2, PLSCR1, SQSTM1, IFIH1, ZSWIM6, ZC3HAV1, RUNX1, IFIT3, PLEKHA4,
NEK10, KCNMA1, WARS1, PMP22, FMNL2, SDK1, RAD51B, DNER, IFIT2, MYOF, DDX60L, VCL, HOMER1, RNF213, BNIP3L, RPL12, B2M, EPHA4, GOLGB1, LPP, RPS6, NAP1L1, KLF6, HLA-E, PATJ,
ZBTB38, LOC102724023, RPS17, TTC3, STK17A, CFLAR, IQCJ-SCHIP1, RPL37, DPH6, BICD1, BZW1, ZKSCAN1, PTPRF, RPS29, HIVEP1, DOCK1, LDHA, AHNAK2, DNAH14, NPAS2, PTMA, HERC4, NR2F1, TGM2, OSBPL8

Decreased expression (100):
- TXNRD1 (thioredoxin reductase 1)
- MT2A (metallothionein 2A)
- GPRC5A (G protein-coupled receptor class C group 5 member A)
- POTEF (POTE ankyrin domain family member F)
- LOC112694756 (uncharaterized LOC112694756)
- TMSB10 (thymosin beta 10)
- RTN4 (reticulon 4)
- RAI1 (retinoic acid induced 1)
- PABPC1 (poly(A) binding protein cytoplasmic 1)
- ERO1A (endoplasmic reticulum oxidoreductase 1 alpha)
- GAPDH (glyceraldehyde-3-phosphate dehydrogenase)
- TNFRSF10D (TNF receptor superfamily member 10d)
- CENPF (centromere protein F)
- GARS1 (glycyl-tRNA synthetase 1)
- ACTG1 (actin gamma 1)
- NAMPT (nicotinamide phosphoribosyltransferase)
- TMEM41B (transmembrane protein 41B)
- HSPA5 (heat shock protein family A (Hsp70) member 5)
- TOP2A (DNA topoisomerase II alpha)
- SMC4 (structural maintenance of chromosomes 4)
- KMT2E (lysine methyltransferase 2E (inactive))
- EZR (ezrin)
- MKI67 (marker of proliferation Ki-67)
- FTL (ferritin light chain)
- XPO1 (exportin 1)
- ZMYND8 (zinc finger MYND-type containing 8)
- MAP1LC3B (microtubule associated protein 1 light chain 3 beta)
- FOSL1 (FOS like 1, AP-1 transcription factor subunit)
- MT1X (metallothionein 1X)
- RBM25 (RNA binding motif protein 25)
- PHLDA1 (pleckstrin homology like domain family A member 1)
- TNFRSF6B (TNF receptor superfamily member 6b)
- SRGN (serglycin)
- IGF2BP3 (insulin like growth factor 2 mRNA binding protein 3)
- MIS18BP1 (MIS18 binding protein 1)
- POLR2A (RNA polymerase II subunit A)
- HSP90AA1 (heat shock protein 90 alpha family class A member 1)
- HMGA1 (high mobility group AT-hook 1)
- ASAP1 (ArfGAP with SH3 domain, ankyrin repeat and PH domain 1)
- SLC20A1 (solute carrier family 20 member 1)
- CEP170 (centrosomal protein 170)
- ADGRG6 (adhesion G protein-coupled receptor G6)
- EEF2 (eukaryotic translation elongation factor 2)
- S100A6 (S100 calcium binding protein A6)
- SEPTIN7 (septin 7)
- YBX1 (Y-box binding protein 1)
- RRM2 (ribonucleotide reductase regulatory subunit M2)
- PHLDB2 (pleckstrin homology like domain family B member 2)
- KHDRBS1 (KH RNA binding domain containing, signal transduction associated 1)
- EGR1 (early growth response 1)
- YWHAZ (tyrosine 3-monooxygenase/tryptophan 5-monooxygenase activation protein zeta)
- YBX3 (Y-box binding protein 3)
- ADAM17 (ADAM metallopeptidase domain 17)
- ERRFI1 (ERBB receptor feedback inhibitor 1)
- PGK1 (phosphoglycerate kinase 1)
- HSPA9 (heat shock protein family A (Hsp70) member 9)
- TPX2 (TPX2 microtubule nucleation factor)
- HSP90B1 (heat shock protein 90 beta family member 1)
- ECT2 (epithelial cell transforming 2)
- SPRED2 (sprouty related EVH1 domain containing 2)
- POM121C (POM121 transmembrane nucleoporin C)
- CAPZA1 (capping actin protein of muscle Z-line subunit alpha 1)
- EIF4A1 (eukaryotic translation initiation factor 4A1)
- SHC1 (SHC adaptor protein 1)
- RPL5 (ribosomal protein L5)
- LGALS1 (galectin 1)
- PPP2R2A (protein phosphatase 2 regulatory subunit Balpha)
- GCNT2 (glucosaminyl (N-acetyl) transferase 2 (I blood group))
- PKM (pyruvate kinase M1/2)
- PCBP2 (poly(rC) binding protein 2)
- WDR45B (WD repeat domain 45B)
- SBF2 (SET binding factor 2)
- PRKRIP1 (PRKR interacting protein 1)
- DIAPH3 (diaphanous related formin 3)
- JMJD1C (jumonji domain containing 1C)
- OLA1 (Obg like ATPase 1)
- UAP1 (UDP-N-acetylglucosamine pyrophosphorylase 1)
- SRPK2 (SRSF protein kinase 2)
- EIF5B (eukaryotic translation initiation factor 5B)
- TSC22D2 (TSC22 domain family member 2)
- ANLN (anillin, actin binding protein)
- BIRC6 (baculoviral IAP repeat containing 6)
- MAP3K2 (mitogen-activated protein kinase kinase kinase 2)
- SGO2 (shugoshin 2)
- WDR26 (WD repeat domain 26)
- KIF14 (kinesin family member 14)
- EMP1 (epithelial membrane protein 1)
- PRDX1 (peroxiredoxin 1)
- TM9SF3 (transmembrane 9 superfamily member 3)
- ACTR2 (actin related protein 2)
- NUP58 (nucleoporin 58)
- PRKDC (protein kinase, DNA-activated, catalytic subunit)
- NUCKS1 (nuclear casein kinase and cyclin dependent kinase substrate 1)
- ANKRD28 (ankyrin repeat domain 28)
- S100A10 (S100 calcium binding protein A10)
- ADAM9 (ADAM metallopeptidase domain 9)
- GART (phosphoribosylglycinamide formyltransferase, phosphoribosylglycinamide synthetase, phosphoribosylaminoimidazole synthetase)
- TNPO1 (transportin 1)
- SPRY4 (sprouty RTK signaling antagonist 4)
- ANXA1 (annexin A1)
